Set: ALK
Species: Homo sapiens
Database: Harmonizome dataset LINCS L1000 CMAP CRISPR Knockout Consensus Signatures
Description: anaplastic lymphoma receptor tyrosine kinase. This gene encodes a receptor tyrosine kinase, which belongs to the insulin receptor superfamily. This protein comprises an extracellular domain, an hydrophobic stretch corresponding to a single pass transmembrane region, and an intracellular kinase domain. It plays an important role in the development of the brain and exerts its effects on specific neurons in the nervous system. This gene has been found to be rearranged, mutated, or amplified in a series of tumours including anaplastic large cell lymphomas, neuroblastoma, and non-small cell lung cancer. The chromosomal rearrangements are the most common genetic alterations in this gene, which result in creation of multiple fusion genes in tumourigenesis, including ALK (chromosome 2)/EML4 (chromosome 2), ALK/RANBP2 (chromosome 2), ALK/ATIC (chromosome 2), ALK/TFG (chromosome 3), ALK/NPM1 (chromosome 5), ALK/SQSTM1 (chromosome 5), ALK/KIF5B (chromosome 10), ALK/CLTC (chromosome 17), ALK/TPM4 (chromosome 19), and ALK/MSN (chromosome X).[provided by RefSeq, Jan 2011] (NCBI Entrez Gene Database, 238)
Link: https://ncbi.nlm.nih.gov/gene/238
Set type: gene perturbation
Association: gene-gene associations by differential expression of gene A following perturbation of gene B
Measurement: gene expression by L1000 assay

Increased expression (250):
SCGB2A2, DNAJA3, MMP1, EEF1A2, S100A7, SLC5A6, MYBPC1, OXTR, IFI27, ADAMTS5, AKAP12, TGFBR3, PTCH1, MME, RNF167, CXCL6, CXCL8, HSP90AA1, KRT18, TFPI, GALNT7, ECM1, AMDHD2, IKZF1, HSPA1A,
SMC1A, FABP4, PDE4DIP, SLC2A10, ADAM12, IRS2, STOM, KRT7, MSX1, MBOAT7, ZNF586, TFF1, GPM6B, ABLIM1, GOLGA8A, AQP1, RBMS1, QPRT, KLF2, TLE4, IL17RB, MAP7, NTRK2, GRB7, SORD,
SLC39A14, WNT5A, EFHD1, FMO1, DIO2, FTO, OXA1L, TNFAIP6, ADAR, TAF1D, TPM2, SLC75A1, CPS1, NES, S100P, DAXX, CLU, RET, AHCYL1, CXCL1, KLK6, CHN1, NPIPB3, PEBP1, MGLL,
MYO1C, RUNX1, HERC5, CD81, WEE1, UBA1, ALCAM, IFIT1, ELANE, MACF1, SETD5, TUBB2A, GOLGA8H, RASSF2, ADAMTS1, CXCL5, MICB, FBN1, GUCY2C, EIF5A, HOMER1, TPP1, COQ8A, ADA, KLF6,
PDE4B, PRF1, GRAMD2B, VCL, PXDN, ACAA1, PENK, GSTK1, ACADVL, TFAP2C, SYT1, BAMBI, MTCL1, AADAC, ZKSCAN1, CDIPT, SLC12A2, IER3, ANO1, IL6, DRAM1, XAF1, CLUH, C1QTNF3, GPI,
PEG3, PKD1P1, ALDH5A1, VPS35, TFF3, TBX3, PLA2G4C, ETNPPL, SOX9, MT1E, EIF2S3, PILRB, AZU1, IFIT3, HSPD1, STIP1, MVP, PDZD2, PDZK1, HMOX2, VEGFD, NPIPA1, LRIG1, SLC7A11, HMBOX1,
TJP2, NCOA3, PDXDC1, B2M, GPR137B, GTF2H2B, F5, GABARAPL1, GATM, SLC22A4, SOBP, QDPR, ACKR3, MYH10, MT2A, FUS, FGF1, ABCA8, PRSS21, IER2, COG7, GOLM1, ZDHHC11, ISG20, CYP3A4,
GARRE1, SP110, DHTKD1, VDAC1, USP18, CAPN3, IGF2BP3, GPC4, HSP90B2P, PSAT1, HADHB, TCN1, P2RX4, TMEM100, PHF11, MX2, PRMT1, MTUS1, USP11, LAMA2, PACSIN2, OASL, ABHD4, ISG15, ATP6AP1,
B4GALT5, RALBP1, MAPKAPK2, MX1, DNAJC6, USP9X, PLOD3, NASP, LCP1, RHOB, RRAGD, CXCL12, MID1IP1, PHLPP1, POU4F1, BAALC, HPD, TMEM268, CH25H, HSD11B1, FCGR3B, SLC1A3, MT1F, FLT3, F12,
ALDH1A3, KIF14, BIN1, CDR2L, SPRR2B, MPDZ, PAPSS2, PAPPA, ZYX, HOXC6, MARF1, DGLUCY, RABEP2, DYNC1H1, G0S2, GPM6A, CERS2, BCL6, SSBP2, FBLN5, STX4, FRY, STX16, HOXA5, RAB29

Decreased expression (248):
LSM5, TMEM158, LPAR6, PCP4, HTRA1, TMEM14B, TPSAB1, CA12, FCGBP, CNPY3, CXCL9, RNASE6, NPTX2, TFPI2, JCHAIN, PFDN4, JAG1, IPO13, CTSH, PLAAT4, KCTD12, PTK2B, THAP12, GNAO1, KDM5D,
MAOA, EVI2A, CCR2, REG1B, RCBTB2, MUC4, CD1E, CPE, EPS8, RSL24D1, RAP2A, C1QA, HOMER2, SERPINF1, SAMSN1, EIF1AY, LCN2, GNG10, GPX3, CD48, COMMD8, ID1, FRZB, DUOX2, MPZL2,
IFT57, RPS17, IL18, C1QB, TGFA, CXCL14, LY96, MS4A6A, MEA1, CYBB, CSTA, CLEC7A, FGL2, MARCHF1, YME1L1, CP, CPB1, SPTSSA, ADAM9, ODC1, CLCA1, MAD2L1, CTSZ, UGT2B17, PPP1R3C,
RWDD1, CTNND1, RRS1, CD4, PARM1, NPM3, PDGFC, COXFA4, CEACAM7, P3H2, H2BC5, MET, METTL5, SEC23A, RAP2B, DPYD, GPX2, DPM3, PLN, HLA-DQB2, REG1A, MS4A12, CLCA4, RPS27L, ZNF124,
PAK1IP1, ADAMDEC1, PRKCI, ZG16, LST1, TPRKB, ZFAND1, CAPZA2, CMAHP, MGAT2, RTN1, GGH, EAPP, DENND1B, CLEC2B, ELOC, HMGN4, CCNE2, CXCL10, MLLT3, RGS10, TMEM70, RAB2A, RBX1, STAB1,
MDFIC, SNRPG, AOC1, NMU, CD86, NELL2, SCN3A, PECR, ARMC1, UCP2, PTPRO, COPS4, CDC42EP3, GTF2A2, FAM13A, TYROBP, COX17, WFDC2, CCND2, CCL19, AHR, ATF1, PSMA2, CD177, EXT1,
THOC7, AVL9, CD1D, TBC1D9, LDOC1, TADA2A, TWF1, SUN1, GPA33, HLA-DQA1, EPHB2, PDE9A, UCHL3, CD9, INAVA, ENC1, MRPL13, RFK, LXN, CD3D, CD14, FCGR2B, TGFBI, CLEC10A, NELL1,
TMEM126B, CAPG, ARHGDIB, FAM162A, IDO1, CDHR1, LGALS2, PDCD10, NETO2, CCNB2, CCL20, MRPL3, CD163, HPGDS, S100A4, PID1, RPA3, FST, GIMAP6, SLC37A4, NCKAP1, LAMTOR3, ASGR2, VEGFA, RIPK4,
GALNT3, MTARC1, CCNI, ADORA2B, WTAP, FZD6, FOXG1, SLC3A1, RYK, LGALS3, MIOS, AP5M1, ZC3H15, NTAQ1, GLB1L2, AIF1, NPC2, TOB1, LRRC40, CYCS, CNIH4, ZFPM2, SPINK4, CXCL11, ALDH2,
NUP54, MCUB, PPP1R14D, HDAC2, MTFR1, GTF2H5, CXADR, PLA2G4A, RBBP8, ATP5MG, ESR1, ZDHHC4, AKR1C2, PKIA, HES1, IL10RA, LYPLA1, TSPAN6, FXYD2, SUMO1, LEF1, NUAK1, PPP2R3C
